RUNX1 KO MOUSE GSE34292 CREEDSID GENE 2397 DOWN
Mus musculus (genes given as human orthologs), ChEA3 benchmark signatures

Content: genes that go down after a single transcription factor is knocked out, knocked down or overexpressed (GEO study)

Genes (169):
ENPEP, HOMER3, CFD, NRG4, EDN2, PCED1B, ASPNAT, ADAMTS4, AHSA2P, HOXC4, UGT1A1, SMIM5, NDUFS1, PER3, MAP3K15, NME1, ADIPOQ, REG3G, ANTKMT, CYP4B1, CYP2E1, GABRD, ALDH1A1, SLC10A2, CD7,
FXYD3, SLC46A3, SERPINF2, WHRN, APOC1, PP2D1, GRIN2D, ACOT2, SLC35E3, PRH1, PRXL2B, HP, CNTNAP3, SLC7A10, CHGA, NEK5, SLC16A9, CIDEC, SLC51A, XYLT1, ARG2, LPL, OSR2, FABP1, HADH,
SLC22A4, IDO1, MNX1, GSTA3, HOXB6, UROC1, MT2A, TGM4, LIMD2, SRRM2, HCK, ADCK5, SFT2D1, SLC30A10, CD96, RORC, SLC2A5, CIT, UBTF, CUBN, RPH3AL, REG3A, LRRC71, PAX4, PDGFB,
PHOSPHO1, SLC7A9, ASB4, ALAS2, NKX2-2, CFAP144P1, GDPD2, SOWAHA, SLC6A4, FABP4, HKDC1, TBC1D16, PDZD9, TMEM213, SPINT2, SLC5A2, TRARG1, SLC2A6, NODAL, HOXB5, SLA2, GPD1, FBP1, LRFN4, PCSK4,
ATP7B, ACOT13, PLIN1, ARMC12, AMY1A, HOXB7, S100G, AQP1, ACSF2, CFAP57, SYT6, ADI1, CCN3, LMTK3, CNDP2, NTRK2, NEU1, ZSWIM7, CREB3L3, TMEM35A, EME1, GGT1, GATA4, MED4, TMBIM4,
GLB1L2, PIF1, MID1, ACOT1, ANGPTL4, SIGLEC5, MFNG, PON1, CPB2, CD300LF, MS4A5, PAQR5, PRAP1, ABCG5, AMBP, UNC93A, UNKL, SOD1, SLC5A8, H2AX, MRAP, SMOC1, GSTP1, AMN, CLDN2,
FAM43A, NTS, WIPF3, THRSP, NR2E3, ACAD10, FMO5, CCNJ, RPUSD4, EXOC3L4, FSCN3, RETN, BANP, ACOT6, TFF2, ACE2, VNN1, CYP1A1, P2RX2
